GSE174498,GSE174500 3 V 8 ASPARAGINASE HUMAN
Homo sapiens, Enrichr library RummaGEO DrugPerturbations 2025

Study: GSE174498, GSE174500
Set type: genes differentially expressed after treatment with a drug or compound
Resource: https://rummageo.com/

Up-regulated or higher (1311):
AARS1, ABCA3, ABCB4, ABCD2, ABHD4, ABRAXAS1, ACAA2, ACACB, ACOT11, ACRBP, ACSL1, ACSL5, ACSM4, ACTN4, ACTR8, ADAM10, ADAMTSL2, ADARB1, ADCK5, ADCY7, ADCY9, ADGRE2, ADGRG5, ADGRG7, ADI1,
ADPRHL1, AEN, AFDN, AHDC1, AIRIM, AKAP1, AKAP3, AKAP9, AKIP1, AKR1B1, ALDH1A3, ALDH3A2, ALDH3B1, ALKBH1, ALKBH8, AMMECR1, AMMECR1L, AMOT, AMOTL1, ANKLE1, ANKMY1, ANKRD27, ANKRD6, ANKRD65, ANPEP,
ANXA2R, AP4B1, APBB2, APOBEC3H, APOLD1, ARHGAP22, ARHGAP25, ARHGAP42, ARHGEF12, ARHGEF17, ARHGEF19, ARHGEF35, ARHGEF40, ARHGEF5, ARID5B, ARL11, ARL9, ARMC2, ARPP21, ARRDC2, ARRDC4, ARSD, ARSL, ARTN, ASAP2,
ASB2, ASCL5, ASIC2, ASL, ASPNAT, ASS1, ATF7IP2, ATP10A, ATP11A, ATP13A2, ATP2B1, ATP5MF-PTCD1, ATP6V0E2, ATP8A1, ATP8B4, ATRNL1, ATXN7L1, AUTS2, B3GALNT1, B3GALNT2, B4GALNT3, B4GALT2, B4GALT4, B4GALT7, BAMBI,
BARX1, BAZ1B, BBC3, BBS12, BCAR3, BCAS4, BCL2, BCL2L2, BCL6, BLNK, BLVRB, BMAL1, BMF, BMP8B, BMPR2, BOD1, BRAF, BTBD6, BTK, C11orf24, C11orf87, C14orf93, C1orf115, C1orf162, C1orf74,
C1QTNF5, C2orf42, C3orf52, C5orf34, C7orf57, C8orf33, C9orf72, CA13, CAAP1, CACHD1, CACNA2D4, CACUL1, CAMK2D, CAMSAP2, CAPN13, CAPN3, CAPSL, CARD9, CARS1, CASD1, CASP4, CASP9, CBR1, CBX4, CCDC106,
CCDC149, CCDC169-SOHLH2, CCDC187, CCDC50, CCDC51, CCDC69, CCDC71L, CCDC81, CCDC9, CCL28, CCL3, CCL5, CCN2, CCNB1IP1, CCNB3, CCNO, CCNT1, CCPG1, CD101, CD151, CD163L1, CD180, CD19, CD22, CD24,
CD48, CD55, CD70, CD72, CD74, CD79A, CD79B, CD86, CD9, CD96, CDHR3, CDK14, CDK17, CDK9, CDKN1B, CDKN2AIP, CDYL, CEACAM21, CEBPA, CEBPG, CEBPZOS, CECR2, CETP, CFAP263, CFAP52,
CFAP58, CFAP73, CGAS, CHD6, CHD9, CHST15, CIDEB, CIITA, CILK1, CLEC14A, CLEC17A, CLEC2D, CLIP2, CLK4, CLMB, CLMN, CLSTN1, CLTCL1, CLYBL, CMTM7, CNST, CNTRL, COCH, COL13A1, COL7A1,
COL9A2, COLEC11, COMMD5, COMT, COPZ2, COQ10A, COQ2, COQ8A, CORO2B, COX8C, COXFA4L2, CPEB2, CPLANE2, CPNE2, CPNE8, CPSF4, CRACR2B, CRB2, CREB3L2, CREB5, CRIM1, CRISPLD1, CRTAC1, CRTAP, CSF1R,
CSF2RB, CSKMT, CSPG4, CSRP2, CST7, CTBP2, CTSO, CUEDC1, CUL1, CXXC5, CYB5A, CYFIP1, CYREN, CYRIA, CYTIP, DAD1, DAPP1, DBN1, DCLK2, DDI2, DDIT3, DDO, DDX19B, DENND3, DENND4B,
DENND5A, DENND6B, DEPDC5, DEPP1, DGAT2L6, DGKD, DIP2C, DIPK1C, DIRAS1, DIS3L, DLL3, DNAJC11, DNAJC12, DNAJC2, DNAJC6, DNMT3L, DOCK11, DOK3, DOK4, DPT, DRAM1, DSCAM, DST, DTX2, DTX4,
DUSP12, DUSP15, DUSP22, DYNC2H1, DYRK2, DYSF, EBAG9, EBF1, ECHDC3, ECI1, ECPAS, EDA2R, EEF2K, EFEMP1, EFNB2, EHD4, EIF3E, ELAPOR2, ELF4, ELL3, ENAH, ENC1, ENG, ENPP7, ENTPD1,
ENTREP2, EPS8, ERBB2, ERCC6L2, ERGIC1, ERICH2, ERMP1, ERRFI1, ESRRA, ETS2, ETV3, EVA1B, EVI5, EXD3, EYA4, F2RL3, FA2H, FAF2, FAIM, FAM107B, FAM135A, FAM174B, FAM3C, FAM43A, FAM53A,
FAM76B, FAM90A1, FAM91A1, FANCE, FBP1, FBXL6, FBXO32, FBXO44, FCGR2A, FCGR2C, FCGRT, FCHO1, FCHO2, FCMR, FCRLB, FERMT3, FES, FGD2, FGF6, FGF9, FGFBP2, FGFRL1, FHOD1, FIBCD1, FLG,
FLT3, FMNL2, FMNL3, FMO5, FN1, FOXO1, FOXO3, FOXO6, FOXP1, FPGS, FRMD4B, FSD1L, FTCDNL1, FUCA1, FURIN, FXN, FZD2, FZD8, GAB2, GAB3, GABRD, GABRG1, GADD45A, GALC, GALNT14,
GAREM1, GAS1, GAS2L3, GATAD1, GBGT1, GCA, GCC1, GCSAM, GEN1, GFI1B, GFUS, GGA2, GGTA1, GIN1, GLDC, GLI2, GNAZ, GNG7, GOLIM4, GOLM1, GP9, GPATCH4, GPC6, GPD1L, GPM6B,
GPR132, GPR143, GPR18, GPR39, GPR82, GPRC5D, GPRIN1, GPSM1, GPT, GPT2, GPX1, GRB10, GRID2IP, GRINA, GRK2, GRM1, GRN, GRPEL2, GSAP, GSDME, GSN, GSTM1, GTF2H1, GTF2IRD1, GTF2IRD2B,
GTPBP10, GUCY1A1, GUCY1B1, GYPE, H4C15, HAAO, HBEGF, HCK, HDAC5, HDAC9, HDDC2, HELB, HELQ, HEMK2, HES6, HEY2, HFM1, HHAT, HIGD2A, HINFP, HIP1, HIVEP2, HLA-DMA, HLA-DMB, HLA-DOA,
HLA-DPA1, HLA-DQB2, HLA-DRA, HLA-DRB1, HLA-DRB3, HLX, HMX2, HOMER2, HOXA1, HOXA10, HOXA2, HOXA3, HOXA4, HOXA5, HOXA7, HOXA9, HOXC4, HOXC6, HOXD12, HOXD13, HPSE, HRH2, HRNR, HS1BP3, HSPB1,
HSPB7, HSPG2, HTD2, HTRA3, HVCN1, IARS1, ICMT, ICOSLG, IFI30, IFITM2, IFNLR1, IFRD1, IGDCC4, IGF1R, IGF2BP2, IGF2BP3, IGFBP7, IGFLR1, IGLL1, IGLL5, IGSF3, IKZF3, IL17RB, IL1B, IL1RN,
IL21R, IL33R, IL6ST, IL7R, IMPDH1, INKA1, INO80C, INPP5A, INPPL1, INSC, INSM1, INSR, INTS6, IQCE, IRAG2, IRAK1, IRAK2, IRAK3, IRF1, IRF2BP2, IRF4, IRF5, IRF7, IRF8, IRS2,
ITGA9, ITGB5, ITIH3, ITPKA, JAG2, JAKMIP2, JAM2, JAML, JCHAIN, JDP2, JMJD1C, JPH2, JUP, KANK2, KANK3, KANSL1L, KAZALD1, KBTBD13, KCNA5, KCNH8, KCNK10, KCNK9, KCNMB1, KCNMB3, KCNQ5,
KCNS3, KCTD15, KDM1B, KIAA0040, KIAA0930, KIAA1549, KIAA1614, KICS2, KIF13A, KIF16B, KIF21B, KIF24, KIF26A, KIFC3, KLF9, KLHDC10, KLHDC7A, KLHL14, KLHL2, KLHL22, KLHL30, KLRC4-KLRK1, KLRF1, KLRF2, KLRK1,
KNDC1, L3MBTL4, LACC1, LAMA2, LAMB4, LAMC1, LAMP5, LCA5, LCLAT1, LCN6, LCN8, LDHC, LDLRAD2, LDLRAD3, LDLRAP1, LENG9, LGALS12, LGI2, LGR4, LHFPL6, LILRA1, LILRA2, LILRB2, LILRB4, LINC02798,
LINGO3, LIPC, LITAF, LMO2, LMO4, LPAR1, LPAR5, LPIN2, LRFN2, LRIG1, LRP10, LRP5, LRP6, LRRC37A2, LRRFIP2, LSG1, LSM8, LTBP3, LTBP4, LTK, LY86, LY9, LYL1, LYN, LYZ,
MAD1L1, MAFG, MALT1, MAML1, MAN1C1, MAP3K1, MAP3K5, MAP7, MAPK12, MAPKBP1, MARCHF3, MARK1, MARS1, MAST3, MBNL1, MBNL2, MBOAT2, MCOLN2, MCTP2, MED13, MEF2A, MEF2C, MEIS1, MEIS2, MELTF,
MEST, METAP2, METRNL, METTL27, MFSD1, MGAT4B, MGAT5B, MGST2, MGST3, MICAL1, MID1IP1, MIGA2, MIIP, MILR1, MLH1, MMP11, MOB3B, MOB3C, MOK, MPEG1, MPP7, MRAS, MS4A7, MT1F, MT1X,
MTARC2, MTERF2, MTERF3, MTHFD1L, MTHFD2, MTIF2, MUC19, MYBPC2, MYBPH, MYC, MYLIP, MYO18A, MYO18B, MYO1D, MYO1F, MYO7A, MYO7B, MYOM1, MYRIP, N4BP3, NAA25, NARS2, NAV2, NCF1, NCF2,
NCF4, NCOA2, NCOA7, NCOR2, NDRG2, NDST1, NEGR1, NEK8, NELL2, NEURL1B, NFIB, NFIX, NFRKB, NFX1, NHLRC1, NHSL1, NIBAN3, NINJ1, NIPAL2, NIPSNAP3B, NKRF, NLRC5, NLRP1, NLRP3, NLRX1,
NME5, NME6, NOCT, NOG, NOL4, NOL9, NOP16, NOP2, NOX3, NPAS2, NPR1, NR2F6, NR3C1, NR3C2, NRARP, NRAS, NRGN, NRL, NRP1, NRXN3, NSD1, NSMF, NSUN4, NSUN5, NTN3,
NUAK2, NUDT12, NUDT16, NUDT19, NUDT7, NUMA1, OAS2, OCA2, OFD1, OGFRL1, OR2B6, OR2W3, ORAI3, OSR2, OTP, OTUD1, OXER1, P2RX7, PABPC1, PAN3, PANX2, PAOX, PARP15, PAX5, PBX3,
PCDH18, PCDHGA11, PCDHGA5, PCDHGC3, PCED1B, PCK2, PCSK6, PCYT1A, PDE4DIP, PDLIM1, PDLIM7, PDPN, PELI1, PEMT, PER3, PERCC1, PHACTR1, PHACTR2, PHF20L1, PHLPP1, PHTF1, PHYHD1, PIGU, PIK3AP1, PIK3CG,
PISD, PITPNC1, PKDCC, PKIG, PLA2G4A, PLCG2, PLD4, PLEKHA6, PLEKHG5, PLEKHH3, PLEKHO2, PLK2, PLXNA1, PLXNB2, PLXNC1, PLXND1, PMAIP1, PMEPA1, PODXL, POLG2, POLR1B, POLR3B, POLR3C, POLR3E, POMZP3,
POPDC1, POU3F3, PPFIBP1, PPFIBP2, PPM1F, PPM1K, PPP1R18, PPP1R21, PPP1R9B, PPP2R5C, PRAG1, PRDM11, PRELID2, PRELID3A, PREX1, PRG2, PRICKLE1, PRKAG2, PRKCA, PRKCD, PRKCSH, PRKD2, PRKX, PRL, PROC,
PROM1, PRRG4, PRSS12, PRSS57, PRXL2C, PSD2, PSD3, PTCD1, PTEN, PTGER4, PTGS1, PTK2, PTP4A3, PTPMT1, PTPN18, PTPN6, PTPRB, PTPRG, PTPRJ, PTPRR, PUM3, PUS7, PWWP2B, PXK, PYCR1,
PYDC1, QPRT, R3HCC1L, RAB11FIP4, RAB17, RAB30, RAB31, RABEP2, RAI14, RALB, RASD2, RASGRP2, RASL12, RASSF10, RASSF2, RASSF3, RBM28, RBPJL, RCC1L, RCL1, RCN1, RCSD1, REEP5, RELB, REV3L,
RGS18, RHBDF2, RHOB, RHOBTB3, RHOQ, RIC1, RIMBP3, RIN1, RIPK2, RIPK3, RMND5B, RNF111, RNF130, RNF135, RNF175, RNF19A, RNF19B, RNF41, RNFT1, ROGDI, RPH3AL, RPP38, RPS6KA1, RPUSD4, RRAS2,
RRP8, RRS1, RTKN, RTKN2, RUMY3, RUNX2, RUSC2, RXRB, S100A1, S100A11, S100A13, S100A2, S100A4, SAMD4A, SAMHD1, SBK3, SBNO2, SCARB1, SCARB2, SCML4, SCN4A, SCPEP1, SCT, SELENON, SEMA3A,
SEMA3G, SEMA6C, SEPSECS, SEPTIN11, SEPTIN5, SERPINB12, SERPINH1, SESN1, SESN2, SETD4, SETD6, SETDB1, SH2B2, SH2B3, SH2D2A, SH2D3C, SH2D4B, SH3PXD2B, SHMT2, SIMC1, SIPA1, SIRT7, SKAP2, SKIL, SLAMF1,
SLC10A6, SLC12A6, SLC15A3, SLC16A2, SLC1A5, SLC22A16, SLC25A13, SLC25A43, SLC27A3, SLC2A11, SLC2A5, SLC2A9, SLC35B3, SLC35F2, SLC35F5, SLC39A4, SLC43A1, SLC44A2, SLC45A1, SLC52A2, SLC5A9, SLC6A9, SLC7A11, SLC7A7, SLC7A8,
SMAD3, SMAD5, SMARCA2, SMIM29, SMOC1, SMPDL3A, SMURF2, SNCA, SNTB1, SNX22, SNX30, SORBS1, SOWAHD, SPAG1, SPART, SPATA12, SPATA20, SPATA6, SPATC1, SPECC1, SPECC1L, SPI1, SPIB, SPMIP7, SPOPL,
SPPL2B, SPRY2, SPRYD7, SQSTM1, SRGAP2B, SRGAP2C, SRPK3, SRSF8, ST6GAL1, ST6GALNAC4, STAC3, STBD1, STC2, STEAP3, STIM2, STK10, STK38L, STON1, STX1A, STX3, STX7, SULT4A1, SWAP70, SYK, SYNE3,
SYT1, SYT12, SYT9, SYTL4, SYVN1, TAB1, TAF2, TAGAP, TAPT1, TARS3, TASL, TBC1D14, TBC1D16, TBC1D24, TBC1D8, TBC1D8B, TBK1, TBL1X, TBX18, TCF7L1, TCL1A, TEDC2, TEKT4, TFAP4, TFEB,
TFR2, TGDS, TGFBR2, TGFBR3, TGIF1, THAP3, THBS4, THOC3, TIAM2, TIFAB, TIGD2, TIMM44, TJAP1, TLR1, TLR10, TLR4, TLR6, TLR7, TM6SF1, TMBIM1, TMCO4, TMED7-TICAM2, TMEM117, TMEM140, TMEM192,
TMEM196, TMEM220, TMEM243, TMEM267, TMEM268, TMEM273, TMEM62, TMIE, TMX4, TNFRSF10B, TNFSF13, TNFSF13B, TNFSF4, TNNI2, TNPO1, TNS1, TNS3, TOB2, TOR4A, TP53BP2, TP53I11, TPBG, TPD52, TPH2, TPRA1,
TPST1, TRABD, TRAF3IP2, TRAK1, TRANK1, TRHDE, TRIB1, TRIM27, TRIM38, TRIM4, TRIM41, TRIM45, TRIM56, TRIM58, TRIM72, TRIM8, TRIO, TRIP6, TRMT9B, TRUB1, TSC22D3, TSPAN14, TSPAN17, TSPO, TSTD1,
TSTD2, TTC23, TTC39C, TTPA, TUBE1, TUNAR, TUT1, TWIST1, TXLNB, TXNRD1, TXNRD2, UACA, UBASH3B, UBR5, UCN2, UEVLD, UHRF2, ULK2, UNC13B, UNC79, UNC93B1, UPF3A, UPK3A, URAD, UROC1,
USP13, USP17L7, USP3, USP40, USP43, USP48, USP53, VAT1L, VAV2, VCL, VDAC2, VDR, VIPR2, VKORC1L1, VPREB1, VPS13B, VPS18, VPS37C, VRK2, VSIG10, VSIG2, VWA1, WARS1, WARS2, WASF1,
WASHC4, WDFY4, WDR18, WDR31, WDR35, WDR91, XBP1, XPO4, XPOT, XYLT1, YIPF6, YJU2B, YPEL2, YPEL3, YTHDF3, YWHAG, ZBED8L, ZBTB10, ZBTB40, ZBTB47, ZBTB48, ZBTB7B, ZC3H12C, ZC3H12D, ZC3H8,
ZC3HC1, ZCCHC14, ZCCHC18, ZCCHC24, ZCCHC7, ZCCHC8, ZDHHC21, ZEB2, ZFAT, ZFHX3, ZFP36, ZFP36L1, ZFP62, ZFP69, ZFTRAF1, ZHX2, ZKSCAN2, ZKSCAN3, ZMYM6, ZNF107, ZNF114, ZNF165, ZNF223, ZNF232, ZNF251,
ZNF282, ZNF296, ZNF319, ZNF322, ZNF33A, ZNF33B, ZNF34, ZNF346, ZNF397, ZNF398, ZNF41, ZNF485, ZNF490, ZNF503, ZNF516, ZNF525, ZNF57, ZNF572, ZNF618, ZNF619, ZNF623, ZNF691, ZNF696, ZNF7, ZNF703,
ZNF704, ZNF736, ZNF746, ZNF771, ZNF787, ZNRF3, ZSCAN12, ZSCAN21, ZSCAN29, ZSCAN9, ZYX

Down-regulated or lower (1452):
DIPK1A, ISG15, ZFP28, MPLKIP, NEIL3, MED12L, SLC32A1, SMIM24, ARB2A, MFSD6, XCL1, UQCC2, TAMALIN, GLP1R, EID3, SERPINB9, FAM78B, EXD2, ARG2, ARAP1, RALGAPA2, TC2N, IER3, FNIP2, SCRN2,
MB21D2, MTX3, ETV6, ITPR3, SCAMP5, IFT70A, ULBP1, SELENOW, PGPEP1, SLC22A17, ARK2C, CD47, ZMYND11, RRBP1, VAMP5, KIAA0513, PABIR2, TRIM25, EML5, PAX9, GIMAP1, GLB1L3, MSTN, FAM89A, FMN1,
TECPR1, LOC102724560, RAB11FIP1, TCEA3, CHI3L2, CHRM3, EXT1, ACAP1, NOD1, SEC14L3, EPHB6, CORIN, CCR5, URGCP, FABP6, AIFM2, ANTXR2, STAT5A, TMEM237, ENPP4, TUSC3, SLC16A7, FARSA, GRK4, LANCL1,
ZP4, NCR3, CES3, KCNK17, ITGB1, CYP4V2, POU3F2, ITGA3, DNAJA4, CPLX1, LAG3, GET1, AP2A2, DOK7, ACKR3, AGK, GUCY2D, SPMAP2, TTC38, ADAMTS1, CD82, KIF15, ZNF486, RHOH, RAB8B,
AGBL5, ZNF461, NPEPL1, DHX58, NR5A1, TMED8, PPIP5K2, CCZ1B, SIX5, RAB32, MMP15, SFXN2, ALKBH3, ARHGAP31, LMNA, LRRTM1, ABCE1, PRTFDC1, PHF14, ZNF626, KCTD10, OTULINL, DIXDC1, SLIT3, HIBADH,
VAT1, RPS6KL1, ATP8A2, BHLHE23, ARID2, OTUD7B, ACVR1B, RPL39L, PYROXD2, HES4, RCAN2, VPS13C, BEX5, ATP6V0A1, SAMSN1, SNTA1, GGACT, RGPD2, ZNF549, LRRC3, PRKCH, LACTB, ITGB2, TUBAL3, PDXP,
FGFR1, TSLP, PRKCB, DDX60, NCOA3, ZNF805, ACO1, CNN3, SURF4, CCDC14, PDZD8, OPLAH, EXTL2, NAP1L3, VKORC1, SSBP4, CTSW, VMA21, ZNF438, FRMD6, SIGIRR, TNRC6C, BEX3, DGKG, TTC9,
ITPR1, ZIK1, SLC31A2, PLEKHG1, RAB37, PAGE5, PDE3B, NOTCH2NLR, SLC27A6, CD2, GAN, PGAP1, FAM241B, PTPN2, B4GAT1, PTPRF, FKBP1A, POU4F1, PSMG3, DMWD, NBPF1, PHKA1, PCDH10, CD52, NKX3-2,
ADCYAP1, HNRNPA0, SS18L1, NMRAL1, LRRC38, RPL9, NCAPD3, PIEZO1, PRDM8, LCK, MAP4K5, GXYLT2, PTPN7, BHLHE40, INA, DNMT3B, RHOF, NSG1, DMXL1, ANKRD22, RTL10, BCHE, ZDHHC23, NBPF26, METRN,
ABCB1, SPRED2, TMEM156, ATP6V1A, PITX2, PLS1, C6orf62, SLC11A2, HNRNPLL, FASTKD5, CD46, TRAF5, MTA3, GAL3ST4, SUN1, CEP164, ZNF737, USP44, RBSN, STEAP1B, CYCS, MAPKAP1, PECAM1, ZNF677, NEDD4L,
RARS2, CHRNA3, CHID1, SP4, ROPN1B, ZNF829, TCF20, CABLES1, ZBTB4, RGPD1, DTWD2, HLF, LAMP3, CD247, MAPKAPK3, C6orf120, GRK3, FBXO21, PSMA8, GMEB2, TRAM1L1, DNAJC15, HUS1, FOSL2, SMC5,
LAIR1, FSTL1, SBNO1, SAYSD1, PXDN, SNURF, DHCR24, CDK5RAP3, XYLB, GOLGA8N, STAG3, RIPOR2, AFF2, ATCAY, PRDX2, ZKSCAN7, TESPA1, SNX7, B4GALNT1, IGSF1, LRRC61, ZBTB42, HDGFL3, NUP62CL, FYCO1,
FAR2, PIGM, ZNF43, TMC8, ITPR2, C11orf21, UBASH3A, BEX2, MATCAP2, SMIM33, FIRRM, C19orf38, PEX5L, ITGA4, F8A1, TUBB2A, TRIM9, POF1B, CDH23, ZNF721, TOX, SUMF2, ZNF772, PRAF2, LRRC8A,
ZNF268, DNAH11, C9orf78, DPY19L1, RDH13, SOAT2, VPS45, SKAP1, NINL, GSPT2, EPCAM, SCN8A, NIBAN2, OCLN, CCDC163, TOR1B, RASSF3, MLLT11, RESF1, REG4, GMPPB, AKR1E2, PRMT7, EPSTI1, ICAM4,
EID1, GK5, PXMP4, FECH, PIGT, CHTF18, GLCCI1, ATG16L2, DUSP18, ERG28, PRKAB2, RAB39B, SLAMF6, IRX5, ADGRG1, SLC16A9, SEMA7A, PPFIA4, MX2, TNFAIP3, THEM5, TRA2B, ABR, LRP12, TIMM10B,
TMEM154, TSKS, RASA4, GALNT6, SDCBP2, TCF7, CHRNA9, CSNK2A2, PRKCQ, ANKS6, TAL1, TDRKH, FOXD1, PDIA5, RGMB, NEXMIF, SPOCK2, PMFBP1, ZGPAT, KRT72, MYEF2, RAB44, KYAT1, C19orf18, OGN,
ACSS1, SFTPA2, MAP4K2, ZFAND4, MLLT3, CORO2A, IL17RA, FAT1, ECHDC2, EIF4EBP2, RAB3D, OTOF, MICU3, OGDHL, KIRREL2, ETV5, IL17RE, TENT5C, ANGPTL2, TMEM167A, PUS7L, AHCYL2, RND2, PALM2AKAP2, TTC13,
PGM2L1, GLB1, NCR3LG1, JCAD, SNRPN, MYO9A, RGPD3, STXBP5L, C14orf39, CACNA1C, ABCG1, BTBD2, PON2, DDX5, USP5, ABCA4, SLFN5, NPDC1, PLCL1, ERCC6L, CADPS2, CD1E, CDC42BPA, STAT5B, FASN,
MTMR9, KCNK5, IFITM1, PACS2, SPNS3, GBP5, DBNDD1, NRROS, TMEM164, TBC1D10A, ANKRD36C, PTK7, FOXB1, PTPRD, ENO2, C8orf88, ZNF606, ANO8, STON2, VANGL1, COL6A1, AJAP1, KHDRBS3, CHFR, MMP1,
AGAP3, DLG1, CHST11, NBPF3, SLC25A29, FLT1, USP46, HBS1L, PNMA6A, PEDS1, SPINK4, CDH2, CCDC134, LCT, STAM, PTP4A2, PCDH9, MIF4GD, CPNE1, CABLES2, DSTN, PODN, IFI16, BCL11B, ONECUT2,
TTK, CD7, SPON2, ACTR5, CCNL1, CCDC181, MLKL, PFN2, FOCAD, ABCC1, GALNT12, ZBTB6, TIRAP, SPOCD1, KCNK1, PURB, SMIM3, STAP2, ICOS, BIRC3, ZNF595, MYT1L, TLE1, AMIGO2, CD8A,
GRAMD2B, CD84, RHOC, PPY, CHST2, SPATA2, TUBB6, DUSP6, TMEM132E, SLC44A5, ASB12, ZFYVE21, CXXC4, SEPSECS, PCGF3, ZNF695, PLCXD1, KCTD19, SIRPG, PPP1R13B, ZNF544, INSIG1, ITM2C, ARMH1, DUSP2,
MKRN3, SHANK3, TMEM170B, NKD2, KPNA5, SPPL2A, DHX35, LIG4, TENM1, MTSS2, DNAJB5, IGSF8, CD1D, GNA11, PCDHB8, MYOT, WSB2, FAH, MACROH2A2, DIS3L2, DYRK4, CASTOR1, RBM39, IFI27L1, CXADR,
TTC39B, EMC10, ZNF101, WDFY2, MAGED4, FDPS, GCAT, DENND1B, RFLNB, ASB9, LYSMD1, PALS2, NECTIN3, TNFRSF1A, RAG1, MAPK7, ATXN7L3B, RIMKLB, CCRL2, SPNS1, HELZ2, TBC1D19, C2CD4C, ATP8B3, DTX3,
SLC46A3, CPPED1, KLC1, NDN, IRGM, CYTH4, LBR, SLC22A15, ZNF135, DHX57, OGDH, ADORA2A, ANTXR1, LGALS3BP, SFI1, PYHIN1, PEX5, TRPC1, TMEM94, RFPL4A, AADAT, CYP2U1, ST3GAL2, PIK3R2, PPM1M,
SEZ6L2, CHPF, ZNF681, P3H3, ITPRID2, CHRNA6, TRPV6, GSK3B, CAPN5, ST6GALNAC3, PLCH1, AP1S1, LTBP1, PON1, RTEL1, EHD1, BCL2A1, SLC19A2, LIME1, KIF3A, VASH2, STARD3NL, COX8A, UXT, PRRT4,
CDR2, BEND4, CD69, SLC35G2, SPTBN1, DAPK1, LOC102724023, LRFN4, MICOS10-NBL1, ARHGAP26, SOBP, GJC2, ZNF256, TUBB3, SEC14L2, CEP128, ZNF391, NEK11, FBXL7, SNX21, SV2A, CD28, CASZ1, SERHL2, AGPAT1,
FERMT2, ZNF80, TANC1, ST3GAL5, GAS2L1, ACOT8, KLHL7, PIK3R5, TNFRSF14, ZNF726, GYS1, CIBAR1, BMPR1A, AKR1C3, SRSF1, MEGF9, NLGN4X, SLC1A7, PXYLP1, TM9SF2, DNAH14, DNAAF5, TRIB2, PNMA2, SLC2A13,
ISYNA1, TMIGD2, NINJ2, TMEM271, CYP51A1, CHMP1B, ASPHD1, CD1C, C18orf32, B3GNT9, FLNA, ARL17B, ZIM3, SERAC1, TRAT1, ZHX3, UNC13D, C1GALT1, ACSS2, SIX6, SLA2, KCNMB4, CELF5, ITGA1, TNFRSF21,
TFDP2, USP32, FAM124B, NMNAT3, FNDC10, UBA1, BICD2, ENOSF1, FAM149B1, ETS1, ARHGAP15, DOK2, CERKL, RTL8C, SPRY1, DIAPH3, GNAQ, GALK2, SMAD6, CD200R1, TSPAN2, IL2RG, HEXIM1, SSBP3, ASAH2B,
HMGCS1, CTTNBP2, PKP1, ARL4A, ITGA6, SMARCA1, AVL9, CA8, FHL2, COL18A1, CPVL, NFYA, HIC1, HACD1, OAS3, SLC35E2B, SEPTIN6, ST8SIA6, HACE1, MAN2A1, PCSK5, DCPS, AQP3, CAVIN1, ADA,
RNF150, FKBP4, BAZ2B, LASP1, NDRG3, NT5M, SP140, ACSF3, ZNF492, IGSF9B, SDR42E1, RGMA, PTGES3L, DEF8, DPYD, CEP152, CLEC16A, USP7, SCD5, ADAM22, LTB, ADTRP, LAX1, GPC3, MRPS17,
TASP1, YES1, CCDC120, TNF, CPA4, NAXD, HKDC1, CCM2, CNKSR2, PIP4K2C, ZNF287, GNPDA1, SLC29A4, CDK20, KLHL9, CELA1, HMGCR, C2orf68, SNPH, HOXB4, CAMKK1, PM20D1, BEND3, HERC5, PDK3,
SCAI, ZNF512B, SIVA1, AHCYL1, MTM1, EPHX2, OSBPL3, TRAF3, CALR, POMGNT2, NOTCH3, VPS16, D2HGDH, CIB2, TLE3, SH3BP5, TUBGCP4, DAAM2, UBE2G2, IDH3A, ARFGAP3, TSPYL4, MSMO1, MVB12B, TNFAIP2,
CDC25B, P2RX5, SNX13, DLEU7, ANGPT1, ZNF443, POGLUT2, P2RY10, GPC2, UMAD1, ILDR2, KLF12, PCNX4, TFPI, KCNH8, RHPN1, GPR87, ZNF808, AS3MT, RGS18, SARDH, TRIM36, RBBP4, GATA2, RHOG,
B4GALNT4, C1orf216, CD5, ZBED11, ZNF578, RHEX, PRR33, ORAI1, NETO1, EFCAB14, BIVM, RFX3, RORB, SPC25, BCL2L1, ATPSCKMT, KRT79, SRC, FAM149A, TNS4, KIR3DL2, TSPAN5, TDRD9, UBQLN2, AARD,
CD27, GPR68, SHQ1, TARP, DHCR7, GYG2, MBOAT7, CEP85L, KRT73, ASRGL1, PITPNM1, IRX3, ACAD8, ACBD7, DBNDD2, FAM168A, SPC24, SRSF5, EMILIN2, ASNS, ADAMTS19, ASIC1, TSPAN4, C17orf113, HS3ST4,
ADD1, QTGAL, RHOU, OTUD3, CCR8, MCM8, PTPRK, P3R3URF-PIK3R3, ZNF155, MOGS, GGT7, RBBP6, NCLN, DENND1C, GZMA, CCDC92, B4GALT6, RASA4B, SLCO1B1, ENTPD6, CBX6, RAB27B, FRRS1, GFRA4, ZNRF1,
REC8, CXorf49B, HACD4, ZNF415, RUNX3, ITK, ELOVL4, SEMA4A, SMIM10L2B, WDR17, NXF3, ARAP2, SLC4A4, GUK1, TNFSF10, TSHR, MSL3B, ANXA1, UBE2E3, KDM5B, DACH1, PIK3R3, AMOTL2, PTPN22, TRIM14,
ARHGAP10, OXSR1, MAP3K21, ARHGAP29, PCNX2, URI1, MYCN, FIGNL1, HEMGN, EEIG1, ATP2C1, ARSA, FOXO4, IL4, FBN1, LRFN3, ENTPD7, ZNF445, SLC18A2, MYH10, FYB1, CYP19A1, PRKAR1B, SLC40A1, SPIN4,
ARHGEF26, PCED1A, PBX4, SLC16A10, BEX4, FIG4, BIN2, NDST3, COBLL1, FGF17, BBLN, ZNF660, ATP6V0A4, FBXW7, CD3D, ABHD2, PECR, PAWR, ADAM33, PLCG1, L1CAM, RASSF4, DBNL, FANCG, WNT1,
PLEKHA7, TMOD2, ZNF528, GNG2, CCDC85C, TBC1D20, GM2A, SPACA9, SACK1H, ZNF106, HDAC4, PABPC4L, TSPAN11, ERAP2, DSG2, KIF21A, KBTBD7, LZTFL1, STARD4, NPM2, TCF7L2, DENND2D, UTP3, PPM1E, MCTP1,
SLC39A10, DCUN1D1, LZTS1, SATB1, STAT3, FAABTP, AHNAK, HAS3, CD8B, PTPRM, CSTPP1, CSTF2T, ZNF418, GDF10, SLC35B2, AGRN, STAC, LOXL1, GPHN, NMT2, NT5DC2, PDE10A, AP1M1, EPHA1, RASSF8,
MMP12, SEC24D, KCNH2, DQX1, JMY, DYNAP, PALLD, SQLE, KIAA0408, TFRC, AKNA, DLGAP2, PREPL, CDC50A, IL27RA, MTCH1, RAB27A, NDFIP2, ORMDL3, SLC16A6, ABI2, VSIR, SELPLG, GPR137B, TRO,
PNMA8A, PVR, TMDD1, ZNF521, ARFGAP1, ATP2B4, SCN2A, MRC2, ABCC5, PVRIG, DOLK, UBE2C, HDAC7, CTSA, ST18, YOD1, NDRG1, TMEM231, ASCL2, SLCO4A1, CDIN1, PGBD5, PELI2, MISP3, MEX3A,
GIPC1, FBLN5, JPT1, FAM171B, TPGS2, TNNI3, FKBP14, TTLL10, ZNF615, CCDC88A, TCFL5, LTA, DIDO1, TRIM47, TSPAN7, SCN3A, ABI3, BICDL1, YKT6, IFT70B, CTDSPL, ID1, PPP1R1C, ZNF71, APLNR,
ZNF347, TIAM1, SH2D5, PLEKHG4, PHF21B, ECRG4, DNPH1, AIF1L, PRXL2B, TRIP13, TNNT1, CHLSN, CD99, SMOX, FBF1, RAP1GAP, GIMAP7, CRACD, LRRC37A3, ZNF664, PSTPIP2, PCDHGB4, PTGDR, MAGED1, ESYT1,
GLTP, PGK1, ACVR2B, SCG2, GOLGA8B, CSF1, FCGBP, CARD11, PKN3, HOMER2, DGKQ, LRRC70, FAHD2A, HYOU1, ECE1, CDHR1, CREB3L3, CD93, VPS41, CPT1A, TGFB1, NCKAP1, TYW2, GPA33, THSD7B,
KCNN4, EEPD1, CDK2AP2, CCR2, TLCD3A, FBLN2, PIP4K2A, NPNT, DDX3X, BATF3, PTGDR2, GLB1L2, TPO, ZNF354C, PEAK1, CLIP4, ACP6, SLC4A8, CD300A, ZNF239, GPRASP1, GPR174, STAT2, CANT1, SBK1,
GPR162, VAV3, NREP, ARL4C, PPP6R2, MCHR1, ZG16B, GIMAP6, RBMS1, PDE6B, ARHGEF25, CR2, ANLN, DIP2A, HHIP, ALDH1A2, ITGAL, CDH4, RAC2, NDFIP1, NALF2, SLC12A4, RTL8A, HCST, ZNF718,
MAP9, KCNIP3, OSBP2, TSHZ3, ATF6, MZB1, LCP2, HOXB3, NPR2, ASB13, NFKBID, PDXK, CYP2S1, CDO1, CD83, OBSCN, ABCD3, MNX1, LY6H, PLAC1, IQGAP2, ZNF568, S1PR1, DOCK10, SRMS,
STX10, SCN9A, MPZ, ASGR1, TM9SF1, ARMH2, CNOT6, CELSR3, TMEM26, STIM1, ACE2, IL4R, AKAP5, ERVH48-1, FGF14, DOCK9, GRAMD1C, NXPE3, SACK1G, GMFB, PLEKHA8, HIVEP1, ANKDD1A, MSN, FAM184A,
RAB25, FTO, MUSK, SLC6A6, SPSB4, POMGNT1, FASTKD4, SYT7, DMBT1, GFI1, RELL1, ATXN1L, RORC, ARFRP1, KIRREL1, GET4, ZNF462, EIF5A2, AIG1, PCCA, MAPRE2, SEPTIN8, MAB21L1, ZDBF2, RBCK1,
NPTX2, ZMAT3, GZMM, SMPD3, AKR1C1, ARSG, EVL, RNF4, KLHL13, ATP1B1, ZNF90, CYP26A1, INPP4A, CD3E, RBM12, PBXIP1, LRRC10B, YBX2, PCBP3, LOC102723407, RAP1GDS1, TJP2, SEC11C, SPEG, TNFAIP8,
GATA3, RAB4A, NANP, CTHRC1, NTNG2, TET1, DTX1, TESC, PTPN3, NHERF1, CFP, RGCC, LACTB2, DNAAF3, ZSCAN18, KIFAP3, LRRC28, HTRA1, SIGLEC12, MRGPRD, OSTF1, MTCL3, PDE4D, KCNA3, TLX2,
ZNF382, GRAP2, SOSTDC1, HYDIN, CD6, IER2, ZC3HAV1, AGPAT3, CXCL3, HOXB7, S1PR3, HS6ST1, CYP4F2, TENT5A, CUL3, DNMT3A, ITGA2, SMIM12, CRY1, RAMP2, H2AJ, EVI5L, SCRN1, MALSU1, NKX2-5,
RPTOR, MAP3K6, CORO1B, ATP8B2, UBE2E2, WFS1, VWDE, VPS26B, RIMS2, ST6GALNAC1, NANOS3, BBS5, STXBP5, LDLR, AMN1, YBX3, USP20, PNMA1, MARCKS, SLC30A7, LPAR6, LRRN1, H2AZ2, MICAL2, SALL2,
RHNO1, SLC25A20, DDIT4L, MFAP4, RYK, VSIG4, MOB1B, JAM3, BOLL, ZEB1, TSPYL1, FADS2, GIMAP5, CDCA4, MYO1G, CD1B, ZNF141, BAG5, AAAS, SLC35E1, ZNF827, TTC3, ARHGEF7, NBEA, RNF24,
GNPTAB, ABCG2
